Organism: Homo sapiens
Source: Harmonizome dataset Carcinogenome Chemical Perturbation Carcinogenicity Signatures
Set type: small molecule perturbation
Association: gene-small molecule perturbation associations by differential expression of gene following small molecule perturbation
Measurement: gene expression by L1000 assay

Increased expression (75):
LCN2, NMU, CIAO3, UBQLN2, CXCL2, CSK, PPARG, ABCC5, PLS1, CNPY3, IKBKE, FZD1, MEST, MAP7, AMDHD2, FZD7, MINDY1, TEX10, SQOR, CEMIP, PHKA1, PRICKLE3, PLA2G4A, DHX32, CHAC1,
ICOS, SORBS3, ACVR2A, WNT8B, XRCC2, PRRX1, LOC122526780, GNG10, PSMA4, SRC, ATP8B2, MVP, CD1B, ETFB, ABCC1, LYN, LAP3, RGCC, FGF5, PTK2, LRRC61, KAT6A, DYNLT3, SRP14, PLEKHG6,
CACNA2D1, VAT1, ZFP69B, IL6, NR1H2, CHRNA2, RBM15B, CORO1A, CTLA4, H2BC21, VN1R1, EDN1, APBA2, FAAP24, SH2D1A, VAX2, EED, DHRS7, TOPBP1, TAX1BP3, POLD4, USB1, ERVMER34-1, RAB21, FGF20

Decreased expression (65):
MRPS2, HMG20B, SLC35F2, CDKN1B, ZDHHC6, ST6GALNAC2, LDHD, TIMM9, TCTN1, GNA11, DNAJA3, GLOD4, PMPCA, LYPLA1, YME1L1, KIF14, WASHC4, SEC16A, NELFB, AZGP1, HMGA2, PAEP, SOAT2, HEATR1, PLEKHJ1,
MAPK13, FBXO7, RPS5, SNX11, MRPL49, THOP1, FHL2, SLC25A13, MAPKAP1, PLOD3, SSNA1, CDKN2A, PROS1, AHCYL1, GRN, OXA1L, MMS19, GAA, TSC22D4, LRPAP1, MECR, MVD, ATP1A4, SKIC2, ERC2,
PTBP1, HAX1, FAT1, ARHGEF2, FAAP100, CSTF3, NDUFS7, RGS2, PPP1R26, ABCF3, BST2, SUCO, IER2, SMIM44, SMARCD2

Gene set: CRCGN011_HEPG2_24H:I09
ITE 5.24 um perturbation at 24 h in HEPG2 (Carcinogenome)
